Compound: disopyramide
Species: Homo sapiens
Database: DSigDB
Evidence: expression signature from Connectivity Map microarrays

Down in MCF7 cells (50):
ARPC4 ATP6V1A BRIP1 BUB1 CAPRIN1 CD46 CDH1 CDK2 CDV3 CLIC4 COPA DDX3X DHX9 EIF2S3 EIF5A ENO1 ERLIN1 EXOC5 FUS GNA13 GNS GTF2I HSPA4 JPT2 KIF22
MAT2A MCL1 MCM4 NXT2 PICALM PRP4K RAB5A RFC3 RNFT1 RRM1 RRN3 RRN3P1 RRN3P2 SCAMP1 SCD SGPP1 SRSF1 STIP1 STX16 TAF9B TBC1D3P1-DHX40P1 TMED2 TMEM230 VAMP3 WDR1

Up in MCF7 cells (1):
MUC1
